# Bestatin (hydrochloride)_SW 1088

Organism: Homo sapiens
Source: Harmonizome dataset Tahoe Therapeutics Tahoe 100M Perturbation Atlas
Set type: drug perturbation
Association: gene-drug perturbation associations by differential expression of gene following drug perturbation
Measurement: gene expression by RNA-seq

Bestatin (hydrochloride) perturbation in SW 1088 cell line (Tahoe Therapeutics)

Increased expression (100):
IGFBP3, NRXN3, COL6A3, ERO1A, NDRG1, ELL2, MAP1B, GLIS3, FTH1, ERRFI1, F3, GFPT1, TENT5A, RNF145, PTPN14, LOX, GARS1, ZNF292, NAMPT, LOC112694756, EFNA5, MARCHF7, HOOK2, TTC3, MEF2A,
RICTOR, DYNC1LI2, ARRDC3, VEGFA, RAB31, DLG1, COG5, CDH11, CANX, EGFR, SEMA5A, ITPR1, TRA2A, SUCO, CALR, KLF7, SLC2A1, RABGEF1, HLA-C, XPO1, TMEM123, MYH9, WDFY3, SCAF11, ANLN,
BIRC6, YME1L1, INSIG2, PKM, EIF2AK1, AKAP9, ACTR2, STC2, AP3S1, MAP2K1, SQSTM1, COPB2, NIPBL, MKI67, ARF1, FLOT1, PLEKHA5, DIS3, SZT2, COG6, AHR, CMIP, SF3B1, BHLHE40, RYBP,
WASF2, PFKFB4, MTHFD2, LGALS3, MAP3K13, MINDY2, ATP13A3, NCOR2, FAM120A, SPDYA, MORF4L2, TGDS, KMT2E, AP1G1, VMP1, CCNL1, TM4SF1, COL5A1, HECTD4, PDGFC, AP3B1, VEGFC, PICALM, UHMK1, HYCC1

Decreased expression (100):
TMSB10 GAPDH MT2A UBC ZC3HAV1 VIM GRB10 SDC4 ARID4B ENO1 MAP4K4 TXNIP SPAG9 TRIO WTAP PPFIBP1 EEF2 ATRX CXCL8 HSP90AB1 P4HA2 ACTG1 HS2ST1 FTL AKT3
PTMA ANXA5 RPL23 FLNB FN1 ERC2 CCNI ZNF207 IL6 TPT1 APLP2 POLR2A RPS6 POTEF RPLP1 CDK6 SLC25A37 WAC B4GALT5 SERPINE2 FLNA SOD2 FNDC3B SMAD3 RTN4
RPS25 RSAD2 RPS3 PDIA3 RPS11 PLOD2 ITGA5 RPS8 COXFA4 SRRM2 SEC24D RPS4X RPL37A CALU TOP1 THOC2 SEMA3A GLS2 KTN1 IFIT3 RIGI FAM3C LONP2 ANKRD17 LRPPRC
RPS27A FMNL2 CCDC88A YWHAZ LCOR COL4A2 PAPSS2 SRPK2 CD44 CWC27 TEAD1 FBXO11 AHNAK TAX1BP1 PABPC1 ABL2 DEK DNAJC1 RAPGEF6 SOS2 JUN FEZ2 QKI SCARB2 TPM4
